LJP006 PC3 24H-sirolimus-3.33
Homo sapiens, Enrichr library LINCS L1000 Chem Pert

Set type: genes differentially expressed after treatment with a drug or compound
Resource: https://clue.io/

Up-regulated or higher (47):
ADD3, AHNAK2, ANGPT1, AQP1, ATP9A, BCAM, BHLHE41, CHGB, CLDN10, CRIM1, CTBS, CYBRD1, DEPP1, DHRS3, DKK1, DSP, EMX2, FEZ2, GPER1, IGFBP7, ITGB4, JUP, KCNN4, KLK6, KRT19,
KRT7, LIMS1, MYOF, NPR3, NRP1, PERP, PRSS21, PTCH1, RBKS, RGS5, RRAS, SELENOP, SLC39A4, SORL1, SPINT2, TCF7L2, TFPI, TGFBR2, TGFBR3, TM4SF1, TNFRSF21, ZNF586

Down-regulated or lower (41):
IGHM TIGAR NLGN4X PIK3R1 FGR NKX2-2 BAG2 LCP1 IRF8 POSTN BNIP3 KLF4 PEG10 ME1 TMEM45A SLC43A3 DBI PRKCB AP1S2 PLOD2 P4HA2 CCL20 G0S2 MYBL1 STK10
MMP1 PTN THAP11 THBS2 ALB GCH1 RUBCNL RARRES2 CSPG5 JCHAIN AEBP1 CEP15 TMEM158 IL13RA2 DDIT4 RGS1
